Organism: Homo sapiens
Source: Harmonizome dataset Tahoe Therapeutics Tahoe 100M Perturbation Atlas
Set type: drug perturbation
Association: gene-drug perturbation associations by differential expression of gene following drug perturbation
Measurement: gene expression by RNA-seq

Increased expression (100):
- PM20D1 (peptidase M20 domain containing 1)
- CDH11 (cadherin 11)
- PDE10A (phosphodiesterase 10A)
- COL8A1 (collagen type VIII alpha 1 chain)
- PDE4D (phosphodiesterase 4D)
- GRAMD1B (GRAM domain containing 1B)
- FTL (ferritin light chain)
- ESYT2 (extended synaptotagmin 2)
- DST (dystonin)
- SLC2A13 (solute carrier family 2 member 13)
- P3H2 (prolyl 3-hydroxylase 2)
- MYOF (myoferlin)
- CTIF (cap binding complex dependent translation initiation factor)
- SLC39A8 (solute carrier family 39 member 8)
- ZC3HAV1 (zinc finger CCCH-type containing, antiviral 1)
- RNF19A (ring finger protein 19A, RBR E3 ubiquitin protein ligase)
- TRIO (trio Rho guanine nucleotide exchange factor)
- SPOCK1 (SPARC (osteonectin), cwcv and kazal like domains proteoglycan 1)
- SLC7A11 (solute carrier family 7 member 11)
- MT2A (metallothionein 2A)
- ELL2 (elongation factor for RNA polymerase II 2)
- MPP2 (MAGUK p55 scaffold protein 2)
- TXNRD1 (thioredoxin reductase 1)
- PDE7B (phosphodiesterase 7B)
- DGKD (diacylglycerol kinase delta)
- KYNU (kynureninase)
- DOCK4 (dedicator of cytokinesis 4)
- SLF1 (SMC5/6 complex localization factor 1)
- ADARB2 (adenosine deaminase RNA specific B2 (inactive))
- NCOA7 (nuclear receptor coactivator 7)
- ZEB2 (zinc finger E-box binding homeobox 2)
- PRELID2 (PRELI domain containing 2)
- PDLIM5 (PDZ and LIM domain 5)
- BDNF (brain derived neurotrophic factor)
- NRCAM (neuronal cell adhesion molecule)
- CENPF (centromere protein F)
- ITPK1 (inositol-tetrakisphosphate 1-kinase)
- EGR1 (early growth response 1)
- EPHA4 (EPH receptor A4)
- RBM39 (RNA binding motif protein 39)
- PLEKHA5 (pleckstrin homology domain containing A5)
- BCAR3 (BCAR3 adaptor protein, NSP family member)
- GREM2 (gremlin 2, DAN family BMP antagonist)
- AGTPBP1 (ATP/GTP binding carboxypeptidase 1)
- LUC7L3 (LUC7 like 3 pre-mRNA splicing factor)
- MKI67 (marker of proliferation Ki-67)
- SPTBN1 (spectrin beta, non-erythrocytic 1)
- RAB3B (RAB3B, member RAS oncogene family)
- ZBTB38 (zinc finger and BTB domain containing 38)
- BCKDHB (branched chain keto acid dehydrogenase E1 subunit beta)
- SMOC1 (SPARC related modular calcium binding 1)
- CREB3L2 (cAMP responsive element binding protein 3 like 2)
- ATP5F1B (ATP synthase F1 subunit beta)
- PBX1 (PBX homeobox 1)
- IFIT2 (interferon induced protein with tetratricopeptide repeats 2)
- CTNNAL1 (catenin alpha like 1)
- SNCA (synuclein alpha)
- TENM2 (teneurin transmembrane protein 2)
- EPB41L3 (erythrocyte membrane protein band 4.1 like 3)
- PRKN (parkin RBR E3 ubiquitin protein ligase)
- BHLHE40 (basic helix-loop-helix family member e40)
- SPAG9 (sperm associated antigen 9)
- MAFK (MAF bZIP transcription factor K)
- CDK6 (cyclin dependent kinase 6)
- NHSL1 (NHS like 1)
- WWTR1 (WW domain containing transcription regulator 1)
- ARF1 (ARF GTPase 1)
- CEP72 (centrosomal protein 72)
- MGAT5 (alpha-1,6-mannosylglycoprotein 6-beta-N-acetylglucosaminyltransferase)
- POLR2A (RNA polymerase II subunit A)
- PDPK1 (3-phosphoinositide dependent protein kinase 1)
- MALT1 (MALT1 paracaspase)
- DYNC1H1 (dynein cytoplasmic 1 heavy chain 1)
- XPR1 (xenotropic and polytropic retrovirus receptor 1)
- TBXT (T-box transcription factor T)
- HNRNPH1 (heterogeneous nuclear ribonucleoprotein H1)
- ATXN1 (ataxin 1)
- RPH3AL (rabphilin 3A like (without C2 domains))
- NEK7 (NIMA related kinase 7)
- HSPD1 (heat shock protein family D (Hsp60) member 1)
- PPFIBP1 (PPFIB scaffold protein 1)
- SERPINB1 (serpin family B member 1)
- RPL35A (ribosomal protein L35a)
- FAM13A (family with sequence similarity 13 member A)
- RIGI (RNA sensor RIG-I)
- GAPDH (glyceraldehyde-3-phosphate dehydrogenase)
- RGS2 (regulator of G protein signaling 2)
- TNFRSF19 (TNF receptor superfamily member 19)
- DIAPH3 (diaphanous related formin 3)
- DYNC2I1 (dynein 2 intermediate chain 1)
- GSG1L2 (GSG1 like 2)
- TSC22D2 (TSC22 domain family member 2)
- CREB5 (cAMP responsive element binding protein 5)
- PRKD3 (protein kinase D3)
- CD109 (CD109 molecule)
- EFNA5 (ephrin A5)
- FLRT2 (fibronectin leucine rich transmembrane protein 2)
- ALPK2 (alpha kinase 2)
- BAZ2A (bromodomain adjacent to zinc finger domain 2A)
- PABPC1 (poly(A) binding protein cytoplasmic 1)

Decreased expression (100):
FN1 CD55 VIM HSP90B1 HSPA5 UBC RPS27A PTMA TPT1 CANX NAP1L1 MCL1 NPM1 TM4SF1 HSP90AB1 ENO1 AGAP1 ASPH PLCB1 AUTS2 CDH13 RPS12 S100A6 EEF2 RPS24
ADAMTS6 LDHA TMSB10 PDIA6 CYP1B1 SET DNAJC5 RPS3 PDIA3 AHNAK STC1 RPL26 PDIA4 SERPINE2 CTNNA1 SCD RABGEF1 RPS8 RPL37A CD44 SEMA3A EIF4A1 CTSL RPL36A P4HB
SLC38A2 PDE3A LRRFIP1 MAP3K20 APP NALF1 NCKAP5 RACK1 DHRSX RANBP17 LIMCH1 SQSTM1 CALR RPL9 LAMB1 ASH1L MDM2 ARL6IP1 SOX6 ZC3H11A VCL CUX1 ATP2B1 EIF3A SHANK2
RPL23 DENND1A SPDYA RPL31 SLC44A1 RASSF8 SFPQ ATP1B1 ATRX HSPA9 FMNL2 BNIP3L RBMS3 TPM4 HNRNPU P4HA1 RPL15 HLA-A DPP10 PCBP2 TPM3 PCBP3 B2M PSD3 SOD2

Gene list: Balsalazide (sodium hydrate)_NCI-H460
Balsalazide (sodium hydrate) perturbation in NCI-H460 cell line (Tahoe Therapeutics)
